Organism: Homo sapiens
Source: Harmonizome dataset LINCS L1000 CMAP CRISPR Knockout Consensus Signatures
Set type: gene perturbation
Association: gene-gene associations by differential expression of gene A following perturbation of gene B
Measurement: gene expression by L1000 assay

Increased expression (250):
CA2, SELENOP, GATM, ADM, SERPINB5, S100A8, CXCL12, SDC1, DEFB1, AREG, ANXA3, THY1, GJA1, KIF2C, MX1, ITGA6, ACKR3, GUSBP3, TPBG, HLA-F, IFI27, SERPINE2, S100A9, CASP2, XIC,
MAP7, BICC1, S100A7, DNAJA3, IFIT3, HLA-B, ASPH, ECM1, KRT6A, DACT1, KLF6, PLAU, PLSCR1, THBS2, KRT6B, PTGIS, TCN1, AOX1, SORL1, SPATS2L, GSTP1, CDCA4, SLC31A2, FERMT1, MFAP5,
SKAP2, SERPINB9, LYZ, RARRES2, CLTB, TMEM63A, CD59, NPIPB3, CXCL10, PERP, RTN2, B3GNT2, DIPK1A, ETNPPL, MCL1, TSC22D2, TRIM22, CRK, KLF7, LITAF, IRF7, PRRG1, XPO7, GPI, HLA-C,
CXCL14, LOXL2, GRB7, MCOLN1, SLC39A14, FSCN1, F2RL1, H2AC6, CLCA2, CLDN10, BHMT2, CHST15, SOWAHC, GPX2, TUBB2A, RCBTB1, SPRR1B, TMEM176B, GAS1, SLC25A6, STK10, F2R, SERPINB1, AHNAK2, RUNX1,
SLC2A10, IFIT1, ELANE, FCGR3B, VCAN, DSE, PLK1, DAB2, PSMB9, STX7, PLSCR4, FSTL1, AQP1, HSD11B1, MGLL, ADAM12, ALAD, IFI6, BFAR, FBN1, HBD, STOM, STX3, TUFT1, COLEC11,
COL11A1, HTR2B, FLT3, EREG, LYPD3, EGLN3, GREM1, CITED2, HOXC6, DST, ALDH1A3, MYO1B, QPRT, SCGB1D2, TOX3, PLIN2, MPO, DSG3, PAK1, OAS3, GBP2, PDGFD, GAS6, KDSR, FMO1,
COL10A1, FGD6, MMP12, ACTN1, DDX21, MSL1, SLC16A2, H1-0, MFAP3L, MYO1D, OXA1L, ZNF83, PRDX2, GARRE1, EIF2S3, EZR, SMC1A, DAXX, H1-2, BST2, KRT7, ARAP2, HSPA2, PALLD, GCA,
ERAP2, TBL1XR1, COMP, AKR1C3, G0S2, LHFPL6, PSMD3, ALDH8A1, PTHLH, SCGB2A2, PLAGL1, DCN, LIMA1, SH3YL1, CARHSP1, MNDA, TUBA4A, ACTB, CEL, DHRS3, ADAMTS5, ADI1, TMEM45A, SHC1, PAWR,
KHDRBS3, S100A2, AXL, CAVIN3, ATP10D, AKR1B10, TNFAIP6, ZNF652, IVNS1ABP, PPP1R13L, IRF6, LGALS4, CD99, GOLGA8A, EIF5, HCP5, C1R, INHBA, PLEK2, ACOT7, SLC2A1, IFI44L, CNN2, UBXN7, AK4,
MAN1A1, DNAJC6, CD53, LMCD1, NUBPL, IL18, FEZ1, ADH5, TPP1, GRAMD2B, HLA-E, ANXA2P2, RTN4, ECM2, DIXDC1, SMAD3, SEPTIN4, SEL1L3, GBP1, CCN2, CXCL8, SIRPA, PLEK, UROD, PAH

Decreased expression (249):
CHP1, MLPH, MSMB, AGR2, CNPY3, A2M, COL9A2, ENC1, DLK1, SVIL, CD9, TPSAB1, PTN, COL1A2, RPS4Y1, MICAL2, PRUNE2, SLC26A2, BCHE, MGP, MSLN, CD3D, MAOA, MUC5B, DES,
IFT57, WFDC2, TACC2, UCHL1, WIF1, BPIFA1, EIF1AY, KLK2, IL13RA2, TMEM158, FCGBP, NVL, PDE9A, MMP7, SFTPA2, SCGB1A1, CHKB, SPOCK2, SCG5, MYH11, SMYD3, FOLR1, MLF1, PGC, ZNF148,
KDM5D, TIMP1, POSTN, HSPB8, YME1L1, ARG2, EMP1, SFTPB, LDOC1, CLDN3, GSPT2, RAP2A, TBX2, TGOLN2, NOTCH3, PDLIM3, COL6A3, BEX3, CCL20, SFTPD, DEGS1, ITGAE, NUP50, DMBT1, SYNM,
EPS8, KLK3, PRKCA, AFP, NR2F1, ID1, TGM2, SRD5A1, CD320, KRT19, LGALS2, PTP4A2, ODC1, TPPP3, SCN3A, ACP3, IGFBP1, CLDN5, VEGFA, PLAAT1, PLXND1, ZBTB16, PCP4, FGG, APOBEC3B,
LGALS3, SNAP25, IL7R, LOC283683, CTH, FASN, HDAC9, TMPRSS2, SIDT2, SORBS2, KIF5B, MT1M, ICAM2, ABCC4, FRZB, CYP1B1, STEAP1, YBX3, PLCB1, PCOLCE2, CD1E, DYRK4, RTN1, PRKAR2B, DOCK4,
TSPYL5, CBS, STRAP, P2RX5, ADGRF5, CXCL13, HMGN4, SLC4A4, RERE, PDE4D, RELB, CYP4B1, ZSCAN18, EFHC2, BID, ASS1, KRT15, EIF3L, FXYD6, GIMAP6, BCAT2, PEG10, ADORA2B, DDX3Y, VIPR1,
TCIM, TBL1X, GPRC5A, ELOVL5, NEDD9, ZDHHC11, SELENOW, GABRP, ARHGAP29, TARP, KCNMB1, MLLT11, KRAS, TOMM34, MARCKSL1, UFD1, PEX5, ZNF580, MTARC1, C3, HDAC1, GPX3, MAOB, ABCA3, LGALS13,
ATP1A2, SLC34A2, KLK11, UBL3, WT1, KIF20A, TUBA1A, GMFG, TRIO, CDH6, TFPI2, GREB1, MAGED1, CHRDL1, BIK, NFE2L2, HOMER2, TNFAIP3, CACNA2D2, TSPAN8, NBL1, NOTCH2, PPP1R13B, KCNN2, SLC25A36,
APMAP, DGKD, RRAS2, COL2A1, TMEM255A, ARF3, FBXL14, GNAS, TIGAR, TMEM231, CES1, TRIP13, EPN2, CETN2, CNN1, CCL5, CBX6, ACSL3, LRRC23, NOVA1, VASP, TMX4, KLHDC10, CD4, PSMD10,
MEA1, SMYD2, TMOD1, TIPRL, FN1, NPY, PCGF2, GNG11, NRGN, DCT, MFSD12, OLFML2A, PTGER2, ALDH3A2, ARHGAP6, RAP1A, CLGN, TCEAL9, CLIP3, PKIA, GALNT1, FASTKD3, FAR2, TTC19

Gene list: DLAT
dihydrolipoamide S-acetyltransferase. This gene encodes component E2 of the multi-enzyme pyruvate dehydrogenase complex (PDC). PDC resides in the inner mitochondrial membrane and catalyzes the conversion of pyruvate to acetyl coenzyme A. The protein product of this gene, dihydrolipoamide acetyltransferase, accepts acetyl groups formed by the oxidative decarboxylation of pyruvate and transfers them to coenzyme A. Dihydrolipoamide acetyltransferase is the antigen for antimitochondrial antibodies. These autoantibodies are present in nearly 95% of patients with the autoimmune liver disease primary biliary cirrhosis (PBC). In PBC, activated T lymphocytes attack and destroy epithelial cells in the bile duct where this protein is abnormally distributed and overexpressed. PBC enventually leads to cirrhosis and liver failure. Mutations in this gene are also a cause of pyruvate dehydrogenase E2 deficiency which causes primary lactic acidosis in infancy and early childhood.[provided by RefSeq, Oct 2009] (NCBI Entrez Gene Database, 1737)
Link: https://ncbi.nlm.nih.gov/gene/1737
